CB-86-ME74_0.1uM
Homo sapiens, Harmonizome dataset NIBR DRUG-seq U2OS MoA Box Gene Expression Profiles

Dose=0.1uM, Sulindac, Non-Steroidal Antiinflammatory Drugs;NF-kappaB (NFKB) Activation Inhibitors;ABCC3 Expression Enhancers;ABCC1 Expression Enhancers targeting PTGS2, TTR, ABCC3 (Novartis, 1548887)

Link: https://pubchem.ncbi.nlm.nih.gov/compound/1548887
Set type: drug perturbation
Association: gene-drug perturbation associations by differential expression of gene following drug perturbation
Measurement: gene expression by RNA-seq

Increased expression (4):
- GPX4 (glutathione peroxidase 4)
- RPLP2 (ribosomal protein lateral stalk subunit P2)
- THOC6 (THO complex subunit 6)
- C19orf33 (chromosome 19 open reading frame 33)

Decreased expression (1):
ZNF740
